Organism: Homo sapiens
Source: Harmonizome dataset LINCS L1000 CMAP CRISPR Knockout Consensus Signatures
Set type: gene perturbation
Association: gene-gene associations by differential expression of gene A following perturbation of gene B
Measurement: gene expression by L1000 assay

Increased expression (249):
NELL2, RGS5, RPS4Y1, RARRES1, A2M, WDR7, MAGEA3, SPARCL1, BCL7B, TFPI, AKAP8, XPO7, CDH3, FASN, BCHE, PLA2G2A, PLN, OLFM1, MGP, SELENOP, GMDS, DPYD, DCXR, C7, SKP2,
CCNF, TMT1A, PCGF2, HOPX, AKR1B10, ANOS1, COG7, CEACAM5, SKAP2, PODXL, ALDH9A1, TSPAN4, ISYNA1, NDNF, JPT2, RARRES2, RBM47, CHEK2, CDC20, SLC6A8, STON1, CXADR, NBL1, FRZB, RAB20,
FOXF1, CCL21, GBP2, NCAPD3, FECH, SUB1, ADAMDEC1, PTGIS, THYN1, MYH11, ACAT2, NRN1, FMO2, CYP3A5, IKBKE, SERPINF1, C1S, DMAC2L, TBCD, MMP12, PXMP2, TRMT2B, BRCA1, TFF1, CASP10,
HILPDA, RBM3, TRIP13, COLEC12, NAAA, EDN3, ARG2, ARHGDIB, DMBT1, PITX1, GREM1, SMCO4, AKR7A2, NUP43, KRT13, DLGAP5, CFH, MDFIC, HMBS, POLE2, KIF20A, TENT5C, DPYSL3, FCGBP, C1QB,
NANOG, BIRC5, PI3, CD320, IL27RA, MRTFB, HLA-DPA1, GTSE1, SPARC, ASPN, NUP85, ASF1B, CTSC, MXRA5, CENPX, PROS1, TCEAL2, ARHGAP6, HAUS7, SNRPB, PRDX2, SPINT2, SNRNP25, MSMO1, CXCL9,
HADHA, SLAMF7, PAFAH1B3, MAB21L2, NPL, TGM2, PLEK2, EVL, NLGN4X, CXCL12, DUOX2, ABCG2, MAGEA12, FERMT1, ELP4, TYRP1, TPK1, TDP1, SFTPA2, SERPING1, ZMYM3, KIF15, KRT18, CTNNAL1, ROBO1,
COMMD10, PTTG1, CA9, C1R, LPCAT1, TIMM17B, BLM, RBM34, CREM, UQCRC2, GIMAP5, SERPINB4, SLC37A4, SUV39H1, CD209, HAPLN1, HACL2, LIG1, EIF4EBP1, SERPINB6, GAL, SLC17A9, FAM162A, ATP6V1D, ABHD10,
SPRR2B, KLHL23, NCAPG2, COL6A2, PDGFD, PRC1, FLT1, ZDHHC6, RPS6KA1, SRP72, EXOSC8, SIRPG, C1QA, TMEM106C, CD93, LEPROTL1, F12, ADCY3, NR1H3, CXCL14, APEH, MCM2, NUCKS1, EPAS1, EIF1AY,
GZMK, DHFR, TMEM33, SIRAL2, PDPN, ADISSP, ADAT1, PLIN3, CHMP6, SFTPB, LXN, CD52, ID1, HSD17B4, IQGAP2, GPC3, CDCA3, DAP, SLC19A1, ASH2L, NFATC1, JAM3, TTC23, UGT2B17, TMEM204,
SLC35A5, SLC2A5, HPF1, LMNB1, NME3, TFF3, L1TD1, SORD, BCL11A, TMEM38B, COPS4, FKBP5, HMGB2, SNRPD1, CGA, MGST2, LOXL1, MUC4, ALG8, FOXF2, SKIC8, GIMAP6, ECI1, SPRR3

Decreased expression (249):
NFATC3, G0S2, KRT23, RRS1, MX1, SERPINB2, TACSTD2, XIC, TUBB2A, IFI44L, ISG15, DEFB1, GABRP, AZGP1, GADD45A, BTG1, IER5, PEG10, DKK1, SCGB1D2, IFI6, ATF3, RNF167, RRAGA, OAT,
CDKN1A, VTCN1, APOD, QPCT, CCL20, UCHL1, IFI27, SSBP2, AMOTL2, CXCL8, CCN2, NIBAN1, MAP1LC3B, STC2, CLC, TNIP1, PLK2, RND3, CXCL1, SCGB2A1, H2BC5, TLE1, HTRA1, DYNLL1, MMP8,
ERBB4, S100A12, PTK2B, AREG, MS4A3, IL1B, MYBL1, FLRT3, CRYAB, ANXA3, TPD52L1, RELB, IRF7, SCGB2A2, MBD1, RNASE3, CXCL3, NRCAM, DEFA4, CCNG2, TSPYL5, TUFT1, AKR1C2, SPOCK1, FTH1,
CA2, USP18, FAM171A1, ALOX5, PITX3, UBE2L6, H2AC6, STK26, IFIT1, TGFBI, IRS1, IGFBP2, H2BC12, IFIH1, EREG, NRIP3, RNASE1, CTSG, CYP1B1, AOC1, CHAC1, EGR1, S100A8, LCN2, CA12,
KLK5, CNN3, PERP, CEACAM8, HMOX1, FCN1, ABCA1, KANK1, ID4, BTBD3, TFPI2, ENPP4, IRF9, FNDC3B, MYH9, KLK11, PILRB, PDP1, CD9, TRIM22, STK38L, FGFR1, ELANE, PTP4A1, FZD6,
CX3CR1, SMURF2, NT5E, TNFRSF12A, CXCL2, EFHD1, ASNS, CHI3L1, RNASE2, AKR1C3, BPI, TIPARP, ARHGAP29, LIF, MT1E, FOLR1, ZFP36, CTSV, PXDC1, INHBA, PHLDA1, PPP1R15A, PCDH9, OSR2, RHOB,
RIPK2, C14orf132, BEX4, PROM1, UCP2, LGALS3, SRC, SLC38A1, IRS2, RPS27L, EHHADH, PPP2CB, SPAG9, MMP1, AZU1, GALC, DNAJB2, DSP, STAT1, RYBP, BIK, GLRX, JAG1, EMP1, ZBTB38,
TLK2, TENT5A, HSPA2, IFIT5, MGLL, FOXD1, ALOX5AP, PUF60, PRG2, DACH1, TGFB2, THBS1, H2AC25, TNFRSF10B, ALCAM, CTSD, CEBPB, CYP4B1, GDF15, CYBA, H1-2, ENC1, EYA2, SQSTM1, MYO6,
TOB1, CRISP3, ARMCX2, PSTPIP2, PMAIP1, TPPP3, ACSL3, ALDH7A1, PRSS23, AKAP12, DNAJC6, ESRP1, RRAGD, RNF115, RUBCNL, PPM1H, ACTA1, GPR37, EDN1, EGR3, IFI44, GEM, TUBA4A, LARP6, TNFAIP3,
TES, MYO1B, EPHX1, SLC2A10, MEIS1, EXPH5, S100A11, SYNJ2, SYNE3, RC3H2, IL1A, TIMM22, MICAL2, CHD7, CRABP2, BIRC3, ARMCX1, MLLT11, LGALS1, TNFAIP6, H2BC9, DNAAF1, ARHGEF2, HSPA1A

Set: NMRK1
nicotinamide riboside kinase 1. Nicotinamide adenine dinucleotide (NAD+) is essential for life in all organisms, both as a coenzyme for oxidoreductases and as a source of ADP-ribosyl groups used in various reactions. Nicotinic acid and nicotinamide, collectively known as niacin, are the vitamin precursors of NAD+. Nicotinamide riboside kinases, such as NRK1, function to synthesize NAD+ through nicotinamide mononucleotide using nicotinamide riboside as the precursor (Bieganowski and Brenner, 2004 [PubMed 15137942]).[supplied by OMIM, Mar 2008] (NCBI Entrez Gene Database, 54981)
Link: https://ncbi.nlm.nih.gov/gene/54981
